Organism: Mus musculus
Source: Enrichr library Drug Perturbations from GEO
Set type: genes differentially expressed after treatment with a drug or compound
Resource: http://www.ncbi.nlm.nih.gov/geo/

Up-regulated or higher (370):
1110004F10Rik, 2310022B05Rik, Acta2, Actg2, Adam12, Adam9, Adamts1, Adm, Agpat4, Ak3, Akap12, Akr1a1, Ampd3, Angptl7, Anxa11, Anxa3, Anxa4, Anxa8, Ap3s1, Aprt, Arf2, Arhgap1, Arhgdib, Arpc1b, Arpc4,
Asb4, Aspn, Atp1b1, Atp5f1b, Atp5mf, Atp5pb, Atp6v0e, Atraid, Bag1, Bambi, BC094435, Bpnt2, Bud31, C1qtnf3, Capn2, Capn6, Cav1, Cavin3, Ccn2, Ccnd3, Ccng1, Cd109, Cd200, Cd24a, Cd81,
Cdc123, Cdh2, Cdkn1c, Cdo1, Chmp2a, Chst11, Cldn12, Clic4, Cnmd, Cnn3, Cnpy2, Col10a1, Col11a1, Col11a2, Col12a1, Col27a1, Col4a1, Col4a2, Col6a1, Col6a2, Col9a1, Col9a3, Comp, Cope, Copg1,
Cops9, Cox4i1, Cox6b1, Cox6c, Cpe, Cpm, Crispld2, Crlf3, Cryab, Cspg4, Csrp1, Csrp2, Cst3, Ctsd, Ctsz, Cyb5a, Cytl1, Dbi, Ddb1, Ddit4, Ddx3x, Degs1, Dlk2, Dse, Dstn,
Dusp1, Dynlt1a, Echs1, Eef1b2, Eef1d, Efhd2, Ehbp1, Ehd3, Eif1, Eif3g, Elob, Eno3, Ephx1, Epyc, Esyt2, Etfb, Eva1b, F2r, Fabp4, Fabp5, Fdx1, Fen1, Fermt2, Fgfr3, Fgfrl1,
Fhl1, Fibin, Fkbp5, Fmod, Fscn1, Fstl1, Fth1, Ftl1, Fxyd3, Fzd9, Gadd45g, Gale, Gas6, Gclc, Ghr, Glrx3, Glul, Gm10221, Gm10269, GM3601, Gm5526, Gm6788, Gm7334, Gm9790, Gnb2,
Gng12, Gpc3, Gpx1, Gpx3, Gpx8, Gsn, Gstm5, Gtf2f2, H3f5, Hacd1, Hapln1, Hmgb1l, Hmgcs1, Hmgn3, Hmgn5, Hnrnpa2b1, Hspa5, Hspb1, Hspe1, Dap, Ibsp, Idh1, Idh2, Idi1, Igfbp2,
Islr, Itga10, Itga5, Itgbl1, Kctd10, Kctd12, Kdelr3, Klf15, Klf2, Klf4, Klhl13, Krt7, Lcn2, Ldlrad3, Lgalsl, LOC100505173, Lox, Loxl3, Lpar4, Ltv1, Ly6a, Maged1, Maged2, Manf, Matn1,
Matn3, Mbnl1, Mgp, Mknk2, Mpc1, Mrpl18, Mrpl33, Mt1, Mt2, Mtch1, Mup10, Myadm, Myl6, Myl9, Myo1c, Ncmap, Ndrg2, Ndrg4, Ndufa2, Ndufa5, Ndufb10, Ndufb11, Ndufb4c, Ndufb7, Ndufs2,
Nedd9, Nfkbia, Nid2, Nme1, Nrk, Ntan1, Oat, Oaz1-ps, Ogn, Omd, Id3, Mia, Oxct1, P3h4, Pacsin2, Papss1, Papss2, Park7, Pcolce2, Pdcd6, Pdgfrl, Pdha1, Pdlim2, Peg3, Per1,
Phgdh, Phlda3, Phldb2, Phyh, Pim3, Plcd1, Plpp1, Polr2f, Polr2k, Postn, Ppa1, Ppib, Ppic, Prdx5, Prdx6, Prelp, Prss23, Cap1, Psma7, Ptch1, Ptgis, Pth1r, Pmp22, Tns1, Rcn3,
Rdx, Rexo2, Rgcc, Rhoj, Rpl14, Rpl22l1, Rpl36, Rpl36al, Rpl39l, Rpn1, Rps13, Rps8, Rras2, Rtl3, Rtl8a, Rtraf, S100a10, S100a13, S100a16, S100a4, S100a6, S100b, Sap18b, Sar1a, Sat1,
Scd2, Scin, Scrg1, Sdc4, Sec13, Sec61g, Selenoh, Selenok, Selenos, Sem1, Septin5, Serf2, Serinc5, Serpina3n, Serpine1, Serpine2, Sf3b5, Sgk1, Sh3bgrl, Slc10a6, Slc26a2, Slc35d1, Slc38a4, Slc39a7, Slc39a8,
Slc44a2, Smoc2, Smpd3, Snf8, Snorc, Snrpf, Snta1, Snx7, Sorbs1, Srpx, Stard8, Stk26, Sub1, Sulf2, Surf4, Susd5, Swi5, Tab2, Tacc2, Tagln, Tbc1d2b, Tbrg1, Tent5b, Tgm2, Timm13,
Timm17a, Tmco1, Tmsb4x, Tnmd, Tns2, Tpm4, Trim47, Tsc22d3, Tuba1a, Tubb2a, Ube2e1, Ucma, Ugp2, Uqcr11, Uqcrh, Vgll3, Vkorc1, Wdr82, Wnk1, Ywhaq

Down-regulated or lower (230):
3930401B19Rik, Pbk, Rpl9, Epha2, Suclg1, Rplp0, Arhgdia, Serpinf1, Eef1a1, Rpl38, Pfn1, Pgk1, Btg1, Cebpb, Cct6a, Pla2g4a, Gm8225, H2az1, Trim28, Apex1, Cyb5r1, Hmgb3, Hmga2, Sfrp2, Vim,
Atp6ap1, Socs3, Rps28, Mtap, Id1, Pabpc1, Ero1a, Ier3, Sulf1, Hnrnpul1, LOC100503721, GM20253, Hbegf, Timp1, Aldoa, Tuba1b, Lgals1, Uba1, Rnf11, LOC100503055, Ubb-ps, Igfbp5, Nars1, Nsfl1c, GM19420,
Ptgs2, Cd44, Igsf8, Cxcl5, Ccl2, C1qbp, C1galt1, Gsto1, Ldha, Capns1, Rpl17-ps10, Nudt3, Vdac2, Tmed9, Rps26, Hmgn2-ps1, Eno1b, Apln, Fosl2, Rpl13a, Spp1, Vdac3, Plod3, Ckb, Il1rl1,
Gsk3a, Gm12191, D030056L22Rik, Igfbp4, Rpl7a, Zfp36l1, Set, Atp5mc3, Crlf1, ADSS, Rpl17, Pkd2, Rpl11, E430024C06RIK, Tgfbi, Ppm1g, Fnbp1l, Tnfrsf11b, Aldh1l2, Has2, Rps23, Gm19579, Gas1, Oaz1, Cyp1b1,
Ank, Sparc, Rpl15, H3f3b, Dusp6, Epcam, Tceal8, Ptms, Hmgb1, Stmn1, Tceal9, Cks1b, Rps27a, Tagln2, Klk10, Tdg, Msn, Moxd1, Ftl2-ps, Phlda1, Mapk6, Fat1, Cxcl1, Hmga1b, Rpl39,
Col5a2, Nrep, Uqcrc1, Ptn, Uqcrb, Golga7, Angptl2, Rpl10, Fn1, Ppp1ca, Ajuba, Hnrnpc, Rpl10a, Ptma, Ran, Prmt1, Arf6, Htra1, Thbs1, Rpl41, Rpl36a, Fxyd5, Rnd3, Marcksl1, Gapdh,
Cdsn, Dlk1, Gm13430, Actg1, Rps5, Emb, Olfml3, Gja1, Eps8, Rps29, Gpc1, 1200015M12Rik, Rps6-ps4, Anp32b, Rpl31-ps12, Gm6402, Pkm, Psmc4, Gpsm2, Rpl23a, Phf10, Galnt2, LOC100048552, LOC100504949, 3000002C10Rik,
Tpi1, Timp3, Rhoq, Ccn4, Rps14, Sox21, Tsc22d1, Rps2, Supt16, Col3a1, Bgn, Rpl4, Gm16374, Thbd, H2ax, Col2a1, P4hb, Nab2, Slc16a3, Rpl35a, Taf9-ps, Sqstm1, Rpl3, H19, Cited2,
Mtm1, Mlf2, H2ac23, Slc29a1, Actc1, Rplp1, Rpl7, Rps11, Gm10335, Tk1, Anxa5, Lgals3, Erdr1x, Fcf1, Gjb2, Ifitm2, Rack1, Rps16-ps2, Mest, Efemp2, Krt18, Rcc2, A130040M12Rik, Rpl23, Eif5a,
Rpl6, Egr1, Serpinh1, Strn4, Uba52

Gene set: dexamethasone DB01234 mouse GSE7683 sample 3524
Study: GSE7683
